CPC006 NCIH1836 6H-BRD-K53903639-80.0
Homo sapiens, Enrichr library LINCS L1000 Chem Pert

Set type: genes differentially expressed after treatment with a drug or compound
Resource: https://clue.io/

Up-regulated or higher (94):
- TCP11L1 (t-complex 11 like 1)
- SUPV3L1 (Suv3 like RNA helicase)
- DPF2 (double PHD fingers 2)
- AKIRIN2-AS1
- CORT (cortistatin)
- AICDA (activation induced cytidine deaminase)
- DECR2 (2,4-dienoyl-CoA reductase 2)
- CD55 (CD55 molecule (Cromer blood group))
- ATP6V0E1 (ATPase H+ transporting V0 subunit e1)
- ASMT (acetylserotonin O-methyltransferase)
- L1TD1 (LINE1 type transposase domain containing 1)
- IREB2 (iron responsive element binding protein 2)
- DOCK9 (dedicator of cytokinesis 9)
- DICER1 (dicer 1, ribonuclease III)
- INPP5B (inositol polyphosphate-5-phosphatase B)
- DNAJC6 (DnaJ heat shock protein family (Hsp40) member C6)
- TCERG1 (transcription elongation regulator 1)
- BTF3P11 (basic transcription factor 3 pseudogene 11)
- PKP3 (plakophilin 3)
- PHGDH (phosphoglycerate dehydrogenase)
- SPICE1 (spindle and centriole associated protein 1)
- PPFIBP2 (PPFIB scaffold protein 2)
- NOSIP (nitric oxide synthase interacting protein)
- AK2 (adenylate kinase 2)
- ATXN7L1 (ataxin 7 like 1)
- CORO2B (coronin 2B)
- MISP (mitotic spindle positioning)
- CUL4B (cullin 4B)
- FZD1 (frizzled class receptor 1)
- AOX1 (aldehyde oxidase 1)
- OTOF (otoferlin)
- DNAJC16 (DnaJ heat shock protein family (Hsp40) member C16)
- HDGFL3 (HDGF like 3)
- COTL1 (coactosin like F-actin binding protein 1)
- ARSD (arylsulfatase D)
- ALX3 (ALX homeobox 3)
- HTR5A (5-hydroxytryptamine receptor 5A)
- MYLK (myosin light chain kinase)
- HYAL4 (hyaluronidase 4)
- PROS1 (protein S)
- KCNN4 (potassium calcium-activated channel subfamily N member 4)
- BBX (BBX high mobility group box domain containing)
- ART3 (ADP-ribosyltransferase 3 (inactive))
- NIPSNAP1 (nipsnap homolog 1)
- PTGDR (prostaglandin D2 receptor)
- RBMS1 (RNA binding motif single stranded interacting protein 1)
- CARD10 (caspase recruitment domain family member 10)
- MSX1 (msh homeobox 1)
- ASS1 (argininosuccinate synthase 1)
- ENDOU (endonuclease, poly(U) specific)
- APRT (adenine phosphoribosyltransferase)
- KIAA0509
- DDX52 (DExD-box helicase 52)
- NRXN2 (neurexin 2)
- AKAP10 (A-kinase anchoring protein 10)
- GJD2 (gap junction protein delta 2)
- CCDC30 (coiled-coil domain containing 30)
- RNH1 (ribonuclease/angiogenin inhibitor 1)
- DCAF11 (DDB1 and CUL4 associated factor 11)
- NPM1 (nucleophosmin 1)
- IFT122 (intraflagellar transport 122)
- CYP4A11 (cytochrome P450 family 4 subfamily A member 11)
- KCNJ5 (potassium inwardly rectifying channel subfamily J member 5)
- CTNNA1 (catenin alpha 1)
- BICD1 (BICD cargo adaptor 1)
- DDX3X (DEAD-box helicase 3 X-linked)
- SKIC2 (SKI2 subunit of superkiller complex)
- FNDC4 (fibronectin type III domain containing 4)
- CLTB (clathrin light chain B)
- ISL1 (ISL LIM homeobox 1)
- MTF2 (metal response element binding transcription factor 2)
- REX1BD (required for excision 1-B domain containing)
- DYRK1A (dual specificity tyrosine phosphorylation regulated kinase 1A)
- ALG12 (ALG12 alpha-1,6-mannosyltransferase)
- AKR1A1 (aldo-keto reductase family 1 member A1)
- L1CAM (L1 cell adhesion molecule)
- DLG3 (discs large MAGUK scaffold protein 3)
- PPP2R5B (protein phosphatase 2 regulatory subunit B'beta)
- MTCL1 (microtubule crosslinking factor 1)
- CAPG (capping actin protein, gelsolin like)
- HHLA1 (HHLA1 neighbor of OC90)
- C2 (complement C2)
- NAV2 (neuron navigator 2)
- TCF12 (transcription factor 12)
- CES2 (carboxylesterase 2)
- ACTL7A (actin like 7A)
- APEH (acylaminoacyl-peptide hydrolase)
- BRD3OS (BRD3 opposite strand)
- CYLD (CYLD lysine 63 deubiquitinase)
- PDE4DIP (phosphodiesterase 4D interacting protein)
- PRR14 (proline rich 14)
- TP53 (tumor protein p53)
- CDC14A (cell division cycle 14A)
- KXD1 (KxDL motif containing 1)

Down-regulated or lower (52):
- AGO2 (argonaute RISC catalytic component 2)
- IFI44L (interferon induced protein 44 like)
- CR2 (complement C3d receptor 2)
- HLTF (helicase like transcription factor)
- MAN2B1 (mannosidase alpha class 2B member 1)
- RFX1 (regulatory factor X1)
- STAT5B (signal transducer and activator of transcription 5B)
- ECD (ecdysoneless cell cycle regulator)
- CCHCR1 (coiled-coil alpha-helical rod protein 1)
- ADRB3 (adrenoceptor beta 3)
- CNOT3 (CCR4-NOT transcription complex subunit 3)
- RFPL2 (ret finger protein like 2)
- AGL (amylo-alpha-1,6-glucosidase and 4-alpha-glucanotransferase)
- FOS (Fos proto-oncogene, AP-1 transcription factor subunit)
- DTL (denticleless E3 ubiquitin protein ligase adapter)
- ANO10 (anoctamin 10)
- NRF1 (nuclear respiratory factor 1)
- CNOT8 (CCR4-NOT transcription complex subunit 8)
- OGDH (oxoglutarate dehydrogenase)
- BZW1 (basic leucine zipper and W2 domains 1)
- NUP188 (nucleoporin 188)
- SPAG7 (sperm associated antigen 7)
- HNRNPL (heterogeneous nuclear ribonucleoprotein L)
- MAGOHB (mago homolog B, exon junction complex subunit)
- DLEC1 (DLEC1 cilia and flagella associated protein)
- JMJD6 (jumonji domain containing 6, arginine demethylase and lysine hydroxylase)
- CNOT4 (CCR4-NOT transcription complex subunit 4)
- NOX4 (NADPH oxidase 4)
- CEP104 (centrosomal protein 104)
- CREB3L1 (cAMP responsive element binding protein 3 like 1)
- ATRX (ATRX chromatin remodeler)
- DAXX (death domain associated protein)
- RPA2 (replication protein A2)
- ATG9A (autophagy related 9A)
- GZMH (granzyme H)
- NUDT21 (nudix hydrolase 21)
- HSD17B11 (hydroxysteroid 17-beta dehydrogenase 11)
- DYSF (dysferlin)
- WASHC3 (WASH complex subunit 3)
- CDH2 (cadherin 2)
- PPP1R14B (protein phosphatase 1 regulatory inhibitor subunit 14B)
- COL4A3 (collagen type IV alpha 3 chain)
- GABRR2 (gamma-aminobutyric acid type A receptor subunit rho2)
- G6PC2 (glucose-6-phosphatase catalytic subunit 2)
- CDK16 (cyclin dependent kinase 16)
- DLX5 (distal-less homeobox 5)
- BBS4 (Bardet-Biedl syndrome 4)
- ARHGDIA (Rho GDP dissociation inhibitor alpha)
- ATP2B2 (ATPase plasma membrane Ca2+ transporting 2)
- SOX11 (SRY-box transcription factor 11)
- AKR1C3 (aldo-keto reductase family 1 member C3)
- ERBB3 (erb-b2 receptor tyrosine kinase 3)
